Organism: Homo sapiens
Source: Harmonizome dataset Tahoe Therapeutics Tahoe 100M Perturbation Atlas
Set type: drug perturbation
Association: gene-drug perturbation associations by differential expression of gene following drug perturbation
Measurement: gene expression by RNA-seq

Increased expression (100):
- MYH9 (myosin heavy chain 9)
- SOD2 (superoxide dismutase 2)
- FNDC3B (fibronectin type III domain containing 3B)
- NDRG1 (N-myc downstream regulated 1)
- GBE1 (1,4-alpha-glucan branching enzyme 1)
- NAMPT (nicotinamide phosphoribosyltransferase)
- COL6A3 (collagen type VI alpha 3 chain)
- FTH1 (ferritin heavy chain 1)
- ELL2 (elongation factor for RNA polymerase II 2)
- CD44 (CD44 molecule (IN blood group))
- KCNMA1 (potassium calcium-activated channel subfamily M alpha 1)
- LDHA (lactate dehydrogenase A)
- HOOK2 (hook microtubule tethering protein 2)
- PGK1 (phosphoglycerate kinase 1)
- ENO1 (enolase 1)
- SCD (stearoyl-CoA desaturase)
- FAM13A (family with sequence similarity 13 member A)
- PRELID2 (PRELI domain containing 2)
- FNIP1 (folliculin interacting protein 1)
- CD109 (CD109 molecule)
- HSP90AA1 (heat shock protein 90 alpha family class A member 1)
- SPTBN1 (spectrin beta, non-erythrocytic 1)
- ANLN (anillin, actin binding protein)
- ZMYND8 (zinc finger MYND-type containing 8)
- ZNF292 (zinc finger protein 292)
- TNIP1 (TNFAIP3 interacting protein 1)
- CANX (calnexin)
- RAD51B (RAD51 paralog B)
- SDK1 (sidekick cell adhesion molecule 1)
- BASP1 (brain abundant membrane attached signal protein 1)
- PABPC1 (poly(A) binding protein cytoplasmic 1)
- HIVEP2 (HIVEP zinc finger 2)
- ZNF395 (zinc finger protein 395)
- NEDD4L (NEDD4 like E3 ubiquitin protein ligase)
- ATP13A3 (ATPase 13A3)
- MAML2 (mastermind like transcriptional coactivator 2)
- SPAG9 (sperm associated antigen 9)
- ITGA5 (integrin subunit alpha 5)
- BNIP3L (BCL2 interacting protein 3 like)
- YWHAQ (tyrosine 3-monooxygenase/tryptophan 5-monooxygenase activation protein theta)
- PJA2 (praja ring finger ubiquitin ligase 2)
- ARRDC3 (arrestin domain containing 3)
- ANXA5 (annexin A5)
- EGR1 (early growth response 1)
- TOP2A (DNA topoisomerase II alpha)
- HNRNPA2B1 (heterogeneous nuclear ribonucleoprotein A2/B1)
- UBE2D3 (ubiquitin conjugating enzyme E2 D3)
- CYLD (CYLD lysine 63 deubiquitinase)
- NRXN3 (neurexin 3)
- SMURF1 (SMAD specific E3 ubiquitin protein ligase 1)
- KLF7 (KLF transcription factor 7)
- CALM2 (calmodulin 2)
- UGCG (UDP-glucose ceramide glucosyltransferase)
- HDAC9 (histone deacetylase 9)
- SLC2A1 (solute carrier family 2 member 1)
- PDIA6 (protein disulfide isomerase family A member 6)
- PID1 (phosphotyrosine interaction domain containing 1)
- XPO1 (exportin 1)
- ITGB1 (integrin subunit beta 1)
- MBNL2 (muscleblind like splicing regulator 2)
- RND3 (Rho family GTPase 3)
- P4HA1 (prolyl 4-hydroxylase subunit alpha 1)
- ADM (adrenomedullin)
- DST (dystonin)
- NUCKS1 (nuclear casein kinase and cyclin dependent kinase substrate 1)
- NR3C1 (nuclear receptor subfamily 3 group C member 1)
- MORF4L2 (mortality factor 4 like 2)
- HSP90AB1 (heat shock protein 90 alpha family class B member 1)
- SHB (SH2 domain containing adaptor protein B)
- VEGFA (vascular endothelial growth factor A)
- ZMIZ1 (zinc finger MIZ-type containing 1)
- GLUL (glutamate-ammonia ligase)
- MT2A (metallothionein 2A)
- MARCHF6 (membrane associated ring-CH-type finger 6)
- ITGA3 (integrin subunit alpha 3)
- DDIT4 (DNA damage inducible transcript 4)
- DPYSL2 (dihydropyrimidinase like 2)
- PTPRM (protein tyrosine phosphatase receptor type M)
- INSIG2 (insulin induced gene 2)
- LRRFIP1 (LRR binding FLII interacting protein 1)
- BNIP3 (BCL2 interacting protein 3)
- ARHGAP35 (Rho GTPase activating protein 35)
- NAV2 (neuron navigator 2)
- PHF21A (PHD finger protein 21A)
- TIMP2 (TIMP metallopeptidase inhibitor 2)
- HNRNPA1 (heterogeneous nuclear ribonucleoprotein A1)
- CTNNB1 (catenin beta 1)
- EEF1A1 (eukaryotic translation elongation factor 1 alpha 1)
- SKIC3 (SKI3 subunit of superkiller complex)
- UBA6 (ubiquitin like modifier activating enzyme 6)
- BHLHE40 (basic helix-loop-helix family member e40)
- PDK3 (pyruvate dehydrogenase kinase 3)
- ASPH (aspartate beta-hydroxylase)
- EZR (ezrin)
- UBE2O (ubiquitin conjugating enzyme E2 O)
- CSNK1A1 (casein kinase 1 alpha 1)
- KMT2E (lysine methyltransferase 2E (inactive))
- TPD52 (tumor protein D52)
- NBAS (NBAS subunit of NRZ tethering complex)
- TENT5A (terminal nucleotidyltransferase 5A)

Decreased expression (100):
- GAPDH (glyceraldehyde-3-phosphate dehydrogenase)
- IGFBP3 (insulin like growth factor binding protein 3)
- HLA-B (major histocompatibility complex, class I, B)
- TGFBI (transforming growth factor beta induced)
- HMGA2 (high mobility group AT-hook 2)
- GLIS3 (GLIS family zinc finger 3)
- TMSB10 (thymosin beta 10)
- CALD1 (caldesmon 1)
- COL5A1 (collagen type V alpha 1 chain)
- FN1 (fibronectin 1)
- AKAP9 (A-kinase anchoring protein 9)
- TMEM158 (transmembrane protein 158)
- SLC4A7 (solute carrier family 4 member 7)
- PRSS23 (serine protease 23)
- RASAL2 (RAS protein activator like 2)
- COL1A2 (collagen type I alpha 2 chain)
- ACTG1 (actin gamma 1)
- SPARC (secreted protein acidic and cysteine rich)
- RRBP1 (ribosome binding protein 1)
- SEC31A (SEC31 homolog A, COPII component)
- CLTC (clathrin heavy chain)
- USP34 (ubiquitin specific peptidase 34)
- COL6A1 (collagen type VI alpha 1 chain)
- TNNC1 (troponin C1, slow skeletal and cardiac type)
- CDH13 (cadherin 13)
- NKTR (natural killer cell triggering receptor)
- VCL (vinculin)
- AKAP12 (A-kinase anchoring protein 12)
- RPS6KC1 (ribosomal protein S6 kinase C1)
- FBXW7 (F-box and WD repeat domain containing 7)
- F3 (coagulation factor III, tissue factor)
- PIK3R1 (phosphoinositide-3-kinase regulatory subunit 1)
- LOXL2 (lysyl oxidase like 2)
- HLA-C (major histocompatibility complex, class I, C)
- RBM25 (RNA binding motif protein 25)
- HIP1 (huntingtin interacting protein 1)
- CDK13 (cyclin dependent kinase 13)
- NECTIN3 (nectin cell adhesion molecule 3)
- CDK6 (cyclin dependent kinase 6)
- ANKIB1 (ankyrin repeat and IBR domain containing 1)
- PPP6R3 (protein phosphatase 6 regulatory subunit 3)
- RABGEF1 (RAB guanine nucleotide exchange factor 1)
- CAVIN1 (caveolae associated protein 1)
- COL6A2 (collagen type VI alpha 2 chain)
- ZNF609 (zinc finger protein 609)
- CDH11 (cadherin 11)
- PDLIM5 (PDZ and LIM domain 5)
- FAF1 (Fas associated factor 1)
- SERF2 (small EDRK-rich factor 2)
- FBXW11 (F-box and WD repeat domain containing 11)
- CAV1 (caveolin 1)
- FSCN1 (fascin actin-bundling protein 1)
- PMM2 (phosphomannomutase 2)
- COL3A1 (collagen type III alpha 1 chain)
- CAPZA1 (capping actin protein of muscle Z-line subunit alpha 1)
- FKBP10 (FKBP prolyl isomerase 10)
- S100A6 (S100 calcium binding protein A6)
- CALU (calumenin)
- MAP4 (microtubule associated protein 4)
- MRTFA (myocardin related transcription factor A)
- SEMA3A (semaphorin 3A)
- RSU1 (Ras suppressor protein 1)
- OSMR (oncostatin M receptor)
- ANTXR2 (ANTXR cell adhesion molecule 2)
- ATP1B3 (ATPase Na+/K+ transporting subunit beta 3)
- MAP4K4 (mitogen-activated protein kinase kinase kinase kinase 4)
- COG5 (component of oligomeric golgi complex 5)
- AHNAK (AHNAK nucleoprotein)
- SYNPO (synaptopodin)
- OGA (O-GlcNAcase)
- TM9SF3 (transmembrane 9 superfamily member 3)
- SCFD2 (sec1 family domain containing 2)
- BMPR2 (bone morphogenetic protein receptor type 2)
- EIF5B (eukaryotic translation initiation factor 5B)
- COL7A1 (collagen type VII alpha 1 chain)
- ANKRD12 (ankyrin repeat domain 12)
- FBN1 (fibrillin 1)
- ANKRD28 (ankyrin repeat domain 28)
- NPAS2 (neuronal PAS domain protein 2)
- ZC3HAV1 (zinc finger CCCH-type containing, antiviral 1)
- PLOD1 (procollagen-lysine,2-oxoglutarate 5-dioxygenase 1)
- LOC112694756 (uncharaterized LOC112694756)
- GLG1 (golgi glycoprotein 1)
- TAGLN2 (transgelin 2)
- UBE2V1 (ubiquitin conjugating enzyme E2 V1)
- INHBA (inhibin subunit beta A)
- RABGAP1L (RAB GTPase activating protein 1 like)
- PTPN1 (protein tyrosine phosphatase non-receptor type 1)
- POTEF (POTE ankyrin domain family member F)
- ARHGAP21 (Rho GTPase activating protein 21)
- EFNA5 (ephrin A5)
- SNX6 (sorting nexin 6)
- E2F7 (E2F transcription factor 7)
- MAP3K5 (mitogen-activated protein kinase kinase kinase 5)
- UBAP2 (ubiquitin associated protein 2)
- HSPA5 (heat shock protein family A (Hsp70) member 5)
- PTPRF (protein tyrosine phosphatase receptor type F)
- EHBP1 (EH domain binding protein 1)
- ZNF133 (zinc finger protein 133)
- COL1A1 (collagen type I alpha 1 chain)

Gene set: Posaconazole_SW 1088
Posaconazole perturbation in SW 1088 cell line (Tahoe Therapeutics)
